GSE233679 5 V 1 NICOTINAMIDE HUMAN
Homo sapiens, Enrichr library RummaGEO DrugPerturbations 2025

Study: GSE233679
Set type: genes differentially expressed after treatment with a drug or compound
Resource: https://rummageo.com/

Up-regulated or higher (916):
ITSN1, COL8A1, LAMA4, HLA-A, PDGFB, STAT1, ABCA8, MAP1LC3B, AJUBA, TSPAN13, ART4, STAT2, CCND1, GPRC5B, CXorf38, CERS6, TRIM22, PIWIL2, PRNP, NSG1, MORN4, CXCL8, ADAMTSL2, SOWAHC, SERPINE1,
PDK4, CDH6, C1QTNF1, GRID1, PPP3CA, SEC22B, NEK6, IL10RB, STK24, STXBP2, PLK3, ADM2, NYNRIN, SCO2, ERP44, PKP2, GATA4, FGF13, AHCYL1, IRAK3, ARSG, FRMPD4, GPR107, TXNRD1, MACROD1,
SERPINE2, RASAL2, TMEM156, BTN3A2, CSF1, AKR1C2, GPC4, OAS3, FBLN2, TSPAN31, EIF2AK1, NTPCR, MAPRE3, SFT2D1, KRT7, COL11A1, ICAM1, STAMBP, BTN3A3, ERCC6, TBC1D8B, COL1A2, BHLHE40, ARIH1, KISS1,
SNAPC3, POFUT1, PRR15, EPDR1, DUSP12, NLRP4, TGFA, KLHDC2, DPP4, TMEM164, MMP2, ITGA11, BCL2L13, HLA-C, EFNA5, DSC3, NRCAM, PAWR, USP18, PARVA, SYT15B, IFI35, GATA6, HYKK, FBN2,
CARD11, ARAP2, TNFRSF11B, THBS2, MX1, ALDOC, PRDX5, UBA7, ACTR10, HOXD8, STAT3, NGF, PTGR2, CPT1A, DDIT4, ATP2C1, MYL12A, CUL4B, MTMR11, MELTF, SAMD9L, HLA-B, LAMP3, GDF6, BST2,
GABARAPL1, TGFBI, AKT3, FSTL3, IGFBP7, APCDD1L, GHITM, FSTL1, KLF9, SC5D, TNFAIP3, P2RX5, TBX18, ZNF175, GNB5, BRINP1, F3, MPPE1, FOXC1, STC2, ADAP1, TRPC4, LMF1, ZNG1A, KDELR2,
ARRDC2, GLRX, ERLEC1, ABI2, ACTA2, SLC25A43, EMB, SRGN, TLR4, RBMS3, ATRN, FTL, LIMA1, VMP1, HMGN4, QSOX2, NBPF3, EMC2, ZNFX1, GLIS2, IGFBP5, AFAP1, SQOR, DNASE1L1, TLCD5,
PLAAT3, CXCL9, PCDHA4, DAPK1, NEK7, AMIGO2, SLC7A11, NEBL, GABRE, TENM2, TANC2, SMAD6, EML2, SSPN, GRAMD2B, TSKU, PER1, TMED4, TFPI2, ACBD3, S1PR3, RORA, PTTG1IP, PROSER2, STBD1,
RARRES1, CRISPLD2, ZNF662, LY6E, ZBTB16, IKZF2, RPS27L, CCN2, ZC3H6, GALNT10, HAPLN1, PHF24, ARHGEF26, ANTXR1, CCDC80, FGFR3, CALD1, KRT8, RNF170, PELO, LOC102724428, IFIH1, WT1, DGKI, SULT1B1,
IL1R1, SIDT2, SLC7A5, SERPINF1, MEGF6, ARHGEF3, CDH11, OPTN, SLC50A1, CAPRIN2, TMTC2, FGL2, C5orf63, CCDC68, PANX2, TMEM44, SYNGR2, TRIM21, CYBRD1, INTU, ADAM9, CKAP4, UBE2H, HHAT, TXN2,
APBB2, KCNK6, COL4A6, PLOD2, TIMP1, HSD11B1, SRPX2, COL4A1, PCYOX1L, SDHC, SLC9B2, HSP90B1, FUCA1, SLC31A1, SNAI1, WIPI1, HAND2, CNBP, HELZ2, ALOX15B, ARHGAP23, ADAM10, DOK7, GULP1, RHBDD1,
PVR, LACTB, LACC1, SRXN1, GSDME, CADM3, FECH, ERMP1, PCDH10, POSTN, PPIC, SEL1L3, RARG, PLSCR1, S1PR2, UGCG, C9orf72, ATP6AP2, TRANK1, SNAPC1, MEST, ARPC3, CCNA1, L3HYPDH, CDPF1,
VDAC2, PRG2, TIPE3, EHHADH, EZR, HES2, EVI5, PGM2, ADIPOR1, XBP1, BBS2, CTPS1, ACO1, LITAF, GSTM4, FAH, NPAS1, ABHD14B, FDXR, PDE4DIP, TNFRSF10B, TRIM5, BDNF, DSE, CUX1,
ADAT2, PACS1, COL16A1, AP1G2, IGF2, ULK2, VDAC1, TALDO1, EIF2AK4, EFEMP1, DOK1, SLC17A5, GADD45B, SPANXN3, KCNH5, MATN2, RIC1, SEC23B, PLK2, IFI6, CYBA, NGFR, CLPX, TBC1D3E, PATJ,
GALC, P4HA1, SIPA1L1, CLCC1, SLC3A2, EPG5, LRRC8D, TNIK, LAPTM4A, COL4A4, OPHN1, GSR, CNTNAP1, PTPDC1, WNT5B, FBLN7, ZFP36L1, TPM1, CPM, P4HA3, C1orf198, MARCHF4, RAB11FIP1, LXN, CCBE1,
PDLIM3, TGFB2, ATXN10, F2RL2, COPG2, FNTA, FBLN5, TGM2, CHSY1, NCSTN, CRIM1, HAGHL, PGRMC2, NIPAL2, VSTM2L, CFB, GABBR2, MAOA, ZNF185, MYOM1, KRT18, PIEZO2, SIRPA, B4GALT7, SPATA18,
PNKD, SEZ6L2, PDCD1LG2, ADAMTS1, CD274, HOMER2, FKBP5, HEATR5A, NAA80, NIT2, NFKBIZ, AOX1, IFI30, NOTCH2, COL5A1, LTBP3, CLYBL, B3GALT2, OSBPL3, MMP19, RNASET2, PIP4K2C, RPN1, SH2D4A, HERC6,
ERLN, EPHX1, IFI44, RHOBTB3, ZNF121, MPZL1, CCL20, PLXNA2, APLP2, TUFT1, IAH1, WNT2B, GLIPR2, PLAAT4, PTGR1, HLA-DOB, MICAL2, COL8A2, CRELD1, PMEPA1, DHRS3, ITPR2, NIPA1, GLMN, NFE2L2,
TBX20, GPR65, SIL1, TM6SF1, SCAND3, MSRB3, CGREF1, CFLAR, C3, PTX3, HPS5, HERPUD1, PPARA, MEDAG, NCOA3, HLA-F, RECK, NRP2, FAM177A1, IL27RA, CXCL10, TSTD1, PLP1, ANK3, AK4,
NQO1, TSPAN14, PEX19, MAN2A1, ITGB3, PFN2, LGALS3BP, NPTX1, GPR158, FHL2, FBN1, PLEKHB2, SLC25A37, ZNF587, TINAGL1, KBTBD11, SMAD7, CYP4V2, CPA4, ALDH3A2, ANXA4, SPCS1, ADRA1B, TRAM2, PISD,
MYH2, OCRL, ADAMTSL4, RHBDF2, ERAP2, HEG1, NUDT18, CERCAM, CD59, PAPSS2, ITGA5, PGM3, GALNT2, OSMR, BAIAP2L1, NBR1, SMAD2, IFI27, GADD45A, ALDH1A3, ABI3BP, VASN, LRP12, EMC7, TNFRSF21,
FAM20B, LOXL3, TMEM129, LOX, NEK9, LATS2, RNASE4, RHOA, ATP13A3, ZXDB, AOPEP, ACSL1, NUAK1, GBP1, CLIC3, PXYLP1, RSPH3, GPRC5A, EGR1, BLTP3A, OSGIN2, NANS, DLX1, KIAA0319L, ETFA,
COL4A2, PCOLCE2, RAB3GAP1, ADAM19, SGK1, NFE2L3, PRDX1, FAM163B, SLC6A6, IL32, CFAP251, FAM8A1, TRPC1, ARHGEF28, CD55, IL1RAP, MYH8, EXT2, PON2, GRIN2D, MINAR1, PTPRJ, SLC15A3, SLIT3, PDE10A,
NOTCH2NLB, PLXDC2, NCR3LG1, NABP1, DDX60, TRPM4, NPTXR, SACK1G, CEACAM19, EDN1, RFTN1, PSTPIP2, CDC42SE1, FKBP11, BBLN, PTPRU, PARP14, CDH8, MGARP, IFNAR2, SLC26A2, ARSK, FMNL3, ADAMTSL5, ANKRD1,
LAMC2, ANXA10, ADCY7, DDHD2, MRC2, TMEM171, ULBP2, LRP11, CALCOCO2, SPECC1, PPP1R13L, KCNAB2, PKDREJ, PLPP4, CD200, JDP2, NQO2, EVA1C, GALNT9, TRIM38, VGF, CERS2, POLD4, PSME1, RARA,
PDPN, SLC20A2, PARP9, BNC1, TIPARP, CCL5, CHCHD10, CCND3, NPC1, MCC, CDK14, SLC19A2, FAM120A, LMCD1, PRXL2C, SP100, GLT8D1, KDELR1, DSCAM, IRS2, PTGFRN, CALU, TRIM58, SLC2A10, CNTN1,
PTGR3, RNF213, ITGAV, SLC7A2, C1S, TLCD2, ALS2CL, TXNIP, PYGL, PTGS1, IL1B, CCDC122, PDIA3, SPOCK1, CXCL12, ITGB5, PLSCR4, CRYZ, CELSR1, POLR3G, PGM1, ABTB2, DCAF16, PARP10, EIF4A2,
LYPD6B, KHNYN, GPX7, SHC1, TAPBP, TES, IFITM1, SERP1, BTAF1, TMEM50A, TARBP1, RNASEH2A, KRT86, TMEM8B, AKR1C1, SLC16A12, PRR5L, TRIM62, COL3A1, CSGALNACT2, SAA2, CORO2A, LAMA2, IFNGR1, PHYH,
ANGPTL4, NEDD9, SLTM, CLDN1, COL5A2, CLASP1, SHC3, SUSD6, MCFD2, SEMA3C, RARB, SULT1E1, MICAL3, GAREM1, EN2, PLAT, MT1X, DGKA, SLC8A2, JAK3, SPATS2, CDA, GSTT2B, ABHD4, PORCN,
INPP4A, NPRL2, SLC22A5, ANKRD44, STXBP6, GSTM3, IGDCC4, SLC35G2, ITGA4, TMEM59, ABCC3, CDC42EP5, MGST1, MYL12B, ARRDC4, FBXO32, MXI1, SEC14L2, TBX15, CMTM4, ACAD11, MICB, EDA2R, DTX3L, PALLD,
OAS1, BEX2, NID1, NAV2, NR2F1, DCN, SLC30A4, FAHD2B, REM1, VEPH1, MYADM, NBPF10, TFAP2A, ATF6, PRDX4, SERPING1, LAPTM4B, RRAD, PRUNE2, FNDC3B, SMURF1, ENC1, TM2D1, CCPG1, FAM222B,
CDC37L1, ITPRIP, SLC7A6, SCARB2, AEBP1, PCDH9, CYP26B1, STT3B, AKR1C3, TMEM178B, FAM114A1, ALDH3B1, SLC66A3, RPS6KA2, TKT, SORT1, OSGIN1, SCARB1, DMD, GTF2H5, RPL9, RBMS1, FGD4, TOB1, DESI2,
IRF9, UBL4A, YIPF5, ZBTB4, XAF1, TRIM56, KLHL5, TMTC1, RNF207, GLB1, DPP9, THSD4, DAAM1, CREG1, B4GALT1, GOLM1, C1R, FAM167A, GDF15, EPSTI1, GK5, BICC1, STX16, VSIR, LRP10,
CDH10, SLC39A11, ZMAT3, PAPPA, P4HA2, CMBL, PDLIM5, TMEM68, FOXN3, CMPK2, MOK, PTPN1, C22orf23, TDRD7, TRIM14, MN1, CD46, STOM, MXD1, GYG1, DOCK5, OXTR, LGMN, VAMP2, SLC15A4,
MLLT11, B2M, SVEP1, MBOAT2, KDELR3, MKNK2, SLC38A1, CFH, SUSD1, ENDOD1, UQCC2, SLC71A2, ADARB1, RRAS, VSIG10L, MFAP4, HHIP, TRIM25, IGFBP3, DKK1, SEMA4F, SESN1, TAGLN, SULF1, MYH1,
AP3S1, MYRF, SLC16A4, ZNF215, HIF3A, TEK, ESYT2, NTN4, LTBR, PINK1, LMO7, PPP1R14A, ASAP2, SLC35F3, NAV1, DNASE2, DENND2D, TXNDC15, ADAMTS6, NCAM2, PLEKHA2, SUGCT, CDH2, DIO2, TSC22D3,
DHRS9, ACOT13, SEC14L1, PRSS23, IFITM3, SPINT2, NUBPL, ADAR, WNK4, GFPT1, EDIL3, OCIAD2, TM7SF3, CRLF1, TNS1, SLC11A2

Down-regulated or lower (788):
A2M, ABCA1, ABCC9, ABCG2, ABLIM1, ABLIM3, ACACA, ACAN, ACE, ACVRL1, ADAMTS4, ADAMTS9, ADAMTSL1, ADAT1, ADCY4, ADGRA3, ADGRF5, ADGRG1, ADGRL2, ADRA1D, AFAP1L1, AFF3, AGPAT5, AIF1L, AK5,
ALDH1A1, ALYREF, AMOTL1, ANGPT2, ANGPTL2, ANKRD13A, ANKRD18B, ANLN, ANP32A, APBA1, APEX1, APLN, APOBEC3B, APPL2, ARHGAP17, ARHGAP31, ARHGAP33, ARHGAP4, ARHGEF15, ARHGEF2, ARID5B, ARMC5, ARMCX5-GPRASP2, ARRB1, ASB8,
ASF1B, ATP2B1, ATP2B4, ATP8A1, AURKA, BAALC, BACE2, BCL6B, BEND3, BIRC5, BLM, BMX, BNC2, BRCA1, BRD4, BRD8, BRMS1L, BTG1, BTN3A3, BUB1B, C12orf75, C14orf132, C1orf115, C1orf54, C1QTNF6,
C2CD4B, C6orf141, CA4, CACHD1, CALCRL, CALM1, CAPN2, CARD8, CASP10, CASP2, CAV1, CAVIN2, CAVIN3, CBX1, CBX2, CCL14, CCNB1, CCNB2, CCNF, CCRL2, CCT2, CCT6A, CCZ1B, CD2BP2, CD34,
CD93, CDC45, CDC6, CDCA3, CDCA5, CDCA8, CDH5, CDK2, CDKN2C, CELF1, CENPF, CENPM, CENPO, CENPW, CERK, CETN2, CGNL1, CHAF1A, CHD3, CHN1, CIDEA, CIP2A, CITED2, CLDN7, CLEC14A,
CLEC1B, CLMP, CLSPN, CLU, COL12A1, COL18A1, COL27A1, COL5A3, COLEC12, COPS3, COQ2, CORIN, CRACD, CRTAC1, CRYBG1, CSGALNACT1, CTCF, CTHRC1, CTTNBP2, CYP26A1, CYTL1, CYYR1, DAB2IP, DCHS1, DCLRE1B,
DDR2, DDX46, DENND3, DEPP1, DHCR24, DHDDS, DHX15, DHX9, DIRAS3, DKK2, DLGAP5, DLL4, DNAJA1, DNAJC7, DNAJC9, DNMT1, DNPEP, DOCK9, DPF3, DRD1, DTL, DTYMK, DUSP12, DUSP14, DUSP6,
DYNC1I2, DYNC1LI1, DYSF, E2F1, E2F8, EDNRA, EEF2K, EFHD2, EFNB2, EGFR, EID1, EIF4G2, EIF5, ELAPOR2, ELFN2, ELMO1, EML1, EMP1, EMP2, ENPP1, EPB41L5, EPHA4, EPHB4, ERC1, ERCC6L,
ERG, ESAM, ETV1, ETV4, ETV5, EVA1A, EXOG, EXOSC6, EZH2, FABP5, FAM107A, FAM111B, FAM124B, FAM131B, FAM13A, FAM168B, FAM171A1, FAM180A, FBXO5, FBXW8, FEN1, FGD5, FLCN, FLRT2, FLT1,
FLT4, FMN1, FOLH1, FOXD1, FOXF1, FOXM1, FOXP1, FRAS1, FRAT2, FRMD4B, FRY, FST, FZD1, FZD7, GAP43, GATA2, GBP2, GDAP1, GFOD2, GIMAP1, GIMAP4, GIMAP6, GIMAP8, GINS1, GINS2,
GINS3, GINS4, GJA5, GLI3, GLOD4, GLRX5, GMFG, GMNN, GNA14, GNG2, GNL3L, GPIHBP1, GPM6B, GPR146, GPR85, GTF3A, GTF3C2, GTSE1, H2AX, H2AZ1, H2AZ2, H3-3B, H6PD, HAS2, HAUS5,
HAUS8, HDGF, HECW2, HELLS, HEY1, HIVEP3, HLA-DRB1, HMCN1, HMGB3, HMGN2, HNRNPA2B1, HNRNPC, HNRNPD, HNRNPDL, HNRNPH1, HNRNPK, HNRNPL, HNRNPM, HNRNPR, HNRNPU, HNRNPUL1, HNRNPUL2, HOXA5, HOXA6, HOXA7,
HOXB2, HOXB3, HOXB4, HOXB5, HOXB6, HOXB7, HS3ST3A1, HSPA12A, HTATSF1, HTRA1, ICAM2, ICMT, IFT56, IGFBP2, ILF2, ILKAP, INCENP, ING3, INPP5A, INPP5D, INSYN2A, IPO9, IQGAP3, ITGA10, ITGA6,
ITPKB, ITPRID2, ITPRIPL1, JCAD, KAT7, KCNH8, KCNJ2, KCNMA1, KCTD10, KDR, KHDRBS1, KHSRP, KIAA0040, KIAA1549L, KIAA1671, KIF13A, KIF15, KIF20A, KIF21B, KIF22, KIF23, KIF24, KIF2C, KIF4A, KIFC1,
KLHL6, KPNA2, KPNB1, LAMA4, LAMB3, LAPTM5, LCP2, LDB2, LHX6, LIN7A, LIPG, LMNB1, LMO2, LMO4, LPAR1, LPIN1, LRATD1, LRFN5, LRIT3, LRRC17, LRRC32, LTBP1, LYVE1, LZTS1, MAD2L1,
MAF, MAGEF1, MALL, MAML3, MAP4K4, MAPK8IP1, MARCKS, MARCKSL1, MAST4, MASTL, MCAM, MCHR1, MCM10, MCM3, MCM4, MCM6, MCM7, MCTP1, MECOM, MEIS1, MELK, METAP1, MEX3A, MFNG, MGAT4A,
MGAT5, MIMS2, MIPEP, MKI67, MKKS, MLH1, MMRN1, MMRN2, MPP3, MRC1, MRFAP1L1, MRM2, MRPL51, MRPS6, MRTFB, MSANTD3, MSH2, MTCL2, MTUS1, MXRA8, MYCN, MYLIP, MYLK, MYO10, MYO1B,
MYO5C, N4BP3, NALF1, NANOS3, NAP1L4, NASP, NBPF26, NCAPD2, NCAPG, NCAPG2, NCAPH, NDC80, NDST1, NEK2, NEO1, NES, NETO2, NEURL1B, NFIL3, NFYA, NHSL2, NIBAN1, NLGN4Y, NOTCH2NLR, NOTCH4,
NOVA2, NPM1, NPRL3, NR2F2, NR5A2, NRARP, NREP, NRG1, NRGN, NRK, NRM, NRN1, NRP1, NSD2, NTAN1, NTM, NTNG2, NTSR1, NUDT3, NUP62, NUSAP1, ORAI2, OTUD3, OXCT1, PAG1,
PALD1, PALMD, PAMR1, PAQR5, PARP1, PCDH18, PCDH7, PCDHGA10, PCDHGC3, PCNA, PCNT, PDCL3, PDE4B, PDE5A, PDGFRB, PDK3, PDZRN3, PECAM1, PEX26, PGAP4, PGF, PHACTR4, PHC1, PHF12, PIK3C2B,
PIK3CG, PIK3R3, PIMREG, PITPNC1, PKIG, PKMYT1, PKN3, PKNOX1, PKP1, PLA2G4C, PLAU, PLCD3, PLCG2, PLCL1, PLEKHG1, PLEKHG4B, PLK1, PLK4, PLPP3, PLXNA4, POLA1, POLE, POLE2, POLE3, POU2F2,
POU4F1, PPFIA2, PPP1R10, PPP1R16B, PPP2CA, PPP4R1, PRC1, PRDM1, PREX1, PREX2, PRKAR2B, PRKCA, PRKCH, PRKCSH, PRMT6, PRND, PRPF4, PRR11, PRR16, PRRX1, PRSS12, PRXL2A, PRXL2B, PSG4, PSIP1,
PTGER2, PTGER4, PTMA, PTPRB, PTPRD, PTPRE, PTPRN2, PZP, RAB38, RAB3B, RACGAP1, RAI1, RALB, RALGAPA2, RAPGEF1, RAPGEF4, RAPGEF5, RASA3, RASGRF2, RASGRP3, RASIP1, RASSF2, RBM14-RBM4, RBM24, RBM8A,
RBMX, RCAN1, REEP4, RELN, RFC5, RFWD3, RGS3, RGS7BP, RHOJ, RIN2, RNASE1, RNF103-CHMP3, RNF144A, RNF144B, ROBO1, ROBO4, RPL6, RPL7, RPS7, RRM1, RRM2, RUNX1T1, RUNX2, RUNX3, S1PR1,
SAE1, SAMD5, SAPCD2, SASH1, SBK1, SCARA3, SCARF1, SCD, SCHIP1, SCN8A, SCUBE3, SDC1, SDC2, SEMA3A, SEMA3G, SEMA5A, SEMA6D, SEPHS1, SEPTIN11, SERPINB7, SET, SETBP1, SF3A1, SF3A3, SF3B4,
SFPQ, SFRP1, SH2B3, SH2D3C, SH3BP5, SHANK1, SHANK3, SHCBP1, SHE, SHISA3, SHMT1, SHROOM2, SIN3A, SIX1, SKA1, SLC12A6, SLC20A1, SLC38A6, SLC45A4, SLC4A8, SLC8A1, SMARCD1, SMARCE1, SMC1A, SMG7,
SNAP25, SND1, SNN, SNTB1, SOAT2, SOCS2, SOCS3, SORD, SOX11, SOX5, SOX7, SOX9, SPAG5, SPATA13, SPATC1L, SPATS2L, SPC25, SPDL1, SPRED2, SPTA1, SPTBN5, SRSF1, SRSF7, SSBP3, ST13,
ST6GAL1, ST8SIA4, STAB1, STC1, STEAP1B, STIL, STK32B, STMN1, STMN3, STRBP, SULF2, SUPT16H, SVIL, SWAP70, SYNE3, SYNJ2, SYT12, SYTL5, TACC2, TACC3, TACSTD2, TADA2A, TAF3, TAL1, TAMALIN,
TBC1D9, TBX2, TBX3, TCF19, TCF7L2, TCP1, TEAD2, TENM3, TENM4, TFDP1, THSD7A, TIE1, TIMELESS, TJP2, TM4SF18, TMCC3, TMEFF2, TMEM108, TMEM132B, TMEM200A, TMEM255B, TMEM26, TMEM273, TMEM35A, TMEM97,
TNFRSF10D, TNFRSF19, TNNC1, TNRC6A, TNRC6B, TOMM22, TOP2A, TOR2A, TP53BP2, TPGS2, TPM3, TPX2, TRA2B, TRERF1, TRHDE, TRIB1, TSFM, TSHZ3, TSPAN18, TTLL11, TYMS, UACA, UBE2C, UBE2E3, UBE2T,
UBE4B, UBR7, UHRF1, UTP14A, VASH2, VAT1L, VCL, VEZF1, VWF, WDR62, WEE1, WLS, WSCD1, XRCC5, XRCC6, XRN2, XRRA1, XYLT1, YTHDF2, YWHAE, ZBED1, ZBTB2, ZC3H13, ZC3H15, ZDHHC6,
ZEB2, ZFTA, ZMIZ1, ZNF326, ZNF366, ZNF385D, ZNF511, ZNF521, ZNF618, ZNF664, ZNF704, ZW10, ZWINT
